# BRD-K51207618

Organism: Homo sapiens
Source: Harmonizome dataset LINCS L1000 CMAP Chemical Perturbation Consensus Signatures
Set type: small molecule perturbation
Association: gene-small molecule associations by differential expression of gene following small molecule perturbation
Measurement: gene expression by L1000 assay

Increased expression (286):
CIAO3, FSD1, AGL, IL2RG, FRS3, CYSLTR2, SOCS2, FAM110B, RIMBP2, SCN3B, MMP12, IL1RAPL2, USH1C, CD247, AKAP6, PMM2, NOX1, SNHG32, PPARD, RAPGEF3, PRRG1, CNPY3, KCNJ1, SNAP91, OR7A5,
PGAP4, FA2H, GNMT, GFI1, TYW1, NPY, LTB, HSPA2, ZNF189, EOLA2-DT, PCK1, POPDC3, SATB1, RETREG1, TBXT, ZNF395, RXRG, TFAP2B, ITPR2, CEMIP, TKTL1, NID2, ACD, MMP1, PDE2A,
CRB1, MED12, TCF7, SHB, SPINK4, PSG7, RAB6B, DIAPH2, DPP4, DBN1, KLF12, SIGIRR, YJU2B, CBFA2T2, SPTLC3, ANAPC15, WDR59, GZMM, ATP10B, FAF2, ZMAT4, FZD4, HTR1E, CLEC1A, CD68,
GRAP2, PROX1, CORO1A, PLCL1, CHGA, NVL, PELI2, FYN, COL6A1, DCSTAMP, PPFIBP1, ANGPTL2, SYN3, FGR, FRMD4B, F12, CD2, PRR14, OR51E2, PHAF1, AARS1, CLCA1, PSG4, LUC7L, C1orf105,
PIN4, RRH, IFFO1, CRMP1, SPSB1, CNTNAP2, PALM, PSTPIP1, LYVE1, NEFM, HCK, CYP19A1, DSG1, TMEM8B, DIPK2B, FAM13A, ELAVL4, EFHD1, PCLO, GABRB2, CLCN5, CPSF7, TUBA1A, GPR153, PTPN22,
EFCAB14, TBXAS1, SH2D1A, FEV, TSPAN8, NME3, COL1A2, FAM131B, SV2B, OR12D3, NCKAP1L, GRPR, CDH17, BIN2, TAPT1, DLL3, ZNF335, DCUN1D2, CLCN7, RBMS3, TAAR3P, RAG1, GADD45G, CHIC2, ATP8B2,
PAN2, AKAP12, CD52, MAGEH1, CRY2, FAM32A, CCL2, PLEKHO1, AUH, DPYSL4, MARK4, AMOT, TNFRSF9, KCNJ8, PANX1, CAPN3, DUOX2, EP400, SLCO4A1, ATG13, FAM163A, PSEN1, CCNA1, STAB1, HOXC11,
BFAR, MMUT, DSC1, GRK5, KHDRBS3, GNAO1, EPHX2, CD209, LYRM9, MYF6, AGFG2, TMEM168, ABCD4, DAXX, CHST15, PBRM1, ARHGAP6, NECAB2, HAL, AKR7A3, NME8, SLC34A1, MMP13, TBC1D8B, GIMAP5,
MC5R, TUBB4A, KBTBD11, BTN1A1, ONECUT1, MYBPC1, ANG, CHRNA3, GZMA, RLN1, HAND1, ATP5MC2, PDPN, IGFBP5, PEX2, FCHSD2, POLA1, LYST, ABCB7, FSCN1, CEACAM7, NACAD, AGPAT4, CTCF, ABCA4,
NNAT, ZNF263, SLC18A1, PTPRCAP, SNTB2, TSC2, TSN, EPB41L5, CDH16, KRT2, MAGEL2, TDRD3, GFOD1, MYDGF, GSE1, CFP, BCL11B, PPP1R1A, MTUS1, PGF, ARSL, TFEB, ART1, COX4I1, DDC,
A1CF, SPATA2L, IGSF6, RING1, OLFM1, CDO1, SIGLEC7, HS3ST2, DYSF, ALDH6A1, LIPC, NR3C2, CHST7, MMP27, OCA2, ODAM, STMN2, SPARC, PCSK2, WBP11, TCTA, HYAL1, CTSV, CETP, JAG1,
CD4, KRT38, TAF4, CFDP1, MAFB, TM6SF1, RAB40B, VIP, TCP10L, GRK4, WT1-AS

Decreased expression (322):
MAPK9, FEZ1, MUC1, SAA3P, PARD6B, B3GALNT1, KPNA1, ZBTB33, ICAM4, TBX4, YIF1B, WDHD1, ARPC5L, TSPO2, ELF5, PROM1, TAF1A, VPS35, ALDH3B1, CD82, SHCBP1, CDC42SE1, GYPE, TFAP2C, MAGEC2,
UPK3B, ADCY3, ARHGEF26, H3-3B, DGKE, NKX2-1, KPNA4, KANSL1L, SH3BP1, UNC45A, CDC40, MRM1, TPBG, MEST, ARID4B, LBR, PHLDB1, ZNF667, PLSCR1, NUCB2, INPP5A, TMEM47, MRPL36, MFGE8, RHOD,
NFE2, FKRP, HDDC2, PRKCG, EPCAM, ZNF165, GIPR, CCT4, KRT7, RAB21, IQCC, ZBTB6, ALPL, TOMM34, POGK, PSTPIP2, CDC123, MRPS30, SPINT2, LRPAP1, PSME4, CHM, ARHGAP35, ANKRD26, MVD,
DNAAF2, UPK1B, HMBS, UBP1, VGLL1, PHTF1, GSTK1, PCDHA6, VAMP8, RHD, EPS8L2, ANGPT1, KCNMB1, LFNG, GPALPP1, DBT, NEMF, MINDY2, PDX1, SLC39A8, FOLR1, CLDN7, SFTPD, TRMT9B, WIF1,
CC2D2B, TSR1, SLC38A12, QPRT, ADGRE1, PIK3C2A, PRKD3, IREB2, CT62, DNAAF8, MIS18BP1, SLFN12, LIM2, SLPI, CTF1, NDNF, ZNHIT6, TSPYL4, YES1, ATP5F1A, VCPKMT, PCDHB3, SOAT1, CHST11, REXO5,
CHAD, LGSN, RHAG, IFT57, GPN2, TGM2, SCGB1A1, TNFRSF21, SCARB1, MYO6, TPM1, GINS4, ACTR8, SSR2, CDH12, SSNA1, GAPVD1, PCDHB11, L2HGDH, EML3, MTNAP1, PGC, JPH2, PDSS2, SMURF2,
AVP, TMPRSS15, CNR1, UEVLD, DNA2, DNASE2, OSGIN2, CYP2F1, CTSD, EMC2, GATA1, TCEA2, MAP4K5, HIGD1B, EFR3A, DDI2, ZNF211, NEU2, CDH7, TSPYL1, GALR2, CHMP3, REXO4, SCRG1, INAVA,
VEGFB, ZNF134, P2RY2, RBM12B, PCMT1, AQP4, SHH, NME7, GYPA, KIAA0586, ZNF232, PCYOX1, KIF3A, CHN1, LDAH, MBD5, CFAP45, PDE1B, MDFIC, NPR3, MTERF3, FGF3, ADGRA3, TMEM147, ARHGEF11,
MARCO, EXTL1, FMO2, EGLN2, EVPL, RPL7A, RSF1, PSCA, KHK, CCT2, KLF1, GPR162, PIK3CG, BST2, FSCN2, PEA15, HMGA2, TIAM2, LDHA, GFI1B, RAP2B, ZNF426, ZNF197, DUS2, ELN,
POLR3G, EPHX1, WNT6, MECR, SLC50A1, ALCAM, YWHAB, DDO, TUBG1, NF1, MBIP, NHERF2, GCHFR, TUBGCP4, MROH9, RFX3, ENO1, ATR, CCT7, SAE1, NRXN2, BATF, CCDC170, TRMT11, PHACTR4,
DDX52, ISG20L2, RABGAP1, C11orf21, ZBTB7B, FBXO22, ROS1, BPESC1, RAVER2, ARL2BP, OSBPL10, KLHL12, NTN3, KIFC3, METTL13, CYP2A13, RSU1, HIP1, BBC3, MSRA, PON2, PLPP2, QTRT2, NDUFAF7, ASMTL-AS1,
EXOC6B, RNF14, PRLH, PCYT1A, IL12A, GALC, KLF3-AS1, DLAT, P2RX4, ROPN1B, IFNA8, ANKMY1, AEN, AP1M2, SYNM, NPEPL1, KLHDC2, CENPA, JTB, TTPAL, DENND1A, SLC39A4, LNPEP, MAK, USP32,
LAMA1, SLC8A1, TUBD1, RNASEH1, POLQ, HLA-DMA, ZNF711, TOGARAM1, DHRS1, SLC22A17, CACNA1G, PLCE1, SMG1, PDLIM1, OR2F2, POP4, JAG2, PLEKHA2, UPK1A, MAPK4, PTTG2, ZDHHC18
